Gene set: LJP006 MCF7 3H-THZ-2-98-01-10
Species: Homo sapiens
Database: Enrichr library LINCS L1000 Chem Pert
Set type: genes differentially expressed after treatment with a drug or compound
Resource: https://clue.io/

Up-regulated or higher (51):
GDF15, TFPI2, FAM171A1, CFB, G0S2, CFH, HLA-DQA1, CCN2, HSPA8, PRKACB, CXCL1, TF, CHI3L1, WFDC2, SERPINA1, SERPINE2, ANOS1, ADH1B, PUF60, SPARC, FBLN5, USP7, C3, RELN, LTF,
SPTBN1, COQ8A, SLPI, HLA-DQB1, CYP1B1, SCGB1A1, SDC2, STEAP1, CHPT1, HP, PTX3, F5, IL27RA, SERPINA3, DHCR24, FCGR3B, NELL2, RAB40B, FGG, PPM1H, HLA-DRA, MUC5B, RGS2, CXCL8, F12,
HS3ST1

Down-regulated or lower (18):
AMIGO2 C14orf132 CRYBG1 DHRS2 EFNB2 HMGCR HNMT HOXB7 IGFBP5 KRT13 MEIS2 MRPS16 RAB25 SNAP25 TRIM2 VCL WSB1 XIST
